Organism: Homo sapiens
Source: DSigDB
Evidence: expression signature from Connectivity Map microarrays

Up in HL60 cells (1):
- LINC00273 (long independently transcribed non-coding RNA 273)

Up in MCF7 cells (1):
- LINC00273 (long independently transcribed non-coding RNA 273)

Compound: ornidazole
